Gene set: LJP008 A375 24H-GSK-1059615-0.04
Species: Homo sapiens
Database: Enrichr library LINCS L1000 Chem Pert
Set type: genes differentially expressed after treatment with a drug or compound
Resource: https://clue.io/

Up-regulated or higher (54):
ADH1B ALDH6A1 ASPN ASS1 BRD3 C14orf132 CAMK2N1 CD55 CFLAR CNN3 COL1A2 COL6A3 DDAH1 DENND2D DEPTOR EIF5A EMP1 FGFR3 GALNT12 GALNT6 GPC1 GPRC5A GREM1 GRK5 H2AC25
ITM2A ITM2C KCTD5 MAP2K5 MAST4 ME2 MSRB2 MYO5C NEBL NETO2 NR4A3 PEG10 PLAC8 PRKCB RHOV RUBCNL S100P SH3BP4 SHROOM2 SLC11A2 SOX11 ST6GAL1 TCFL5 TMSB15A TMT1A
TRIM2 TSPAN6 TSPAN7 WDTC1

Down-regulated or lower (27):
- ACSL1 (acyl-CoA synthetase long chain family member 1)
- ALDOC (aldolase, fructose-bisphosphate C)
- BICC1 (BicC family RNA binding protein 1)
- CA2 (carbonic anhydrase 2)
- CCL18 (C-C motif chemokine ligand 18)
- CD36 (CD36 molecule (CD36 blood group))
- CHI3L1 (chitinase 3 like 1)
- CPM (carboxypeptidase M)
- CYP1B1 (cytochrome P450 family 1 subfamily B member 1)
- EPHA3 (EPH receptor A3)
- ETFA (electron transfer flavoprotein subunit alpha)
- GRWD1 (glutamate rich WD repeat containing 1)
- IL1R2 (interleukin 1 receptor type 2)
- KCTD12 (potassium channel tetramerization domain containing 12)
- KRT14 (keratin 14)
- MAGEA12 (MAGE family member A12)
- MAGEA3 (MAGE family member A3)
- MAGEA6 (MAGE family member A6)
- ODC1 (ornithine decarboxylase 1)
- PIP (prolactin induced protein)
- PRDX1 (peroxiredoxin 1)
- SQSTM1 (sequestosome 1)
- TM4SF1 (transmembrane 4 L six family member 1)
- TNPO1 (transportin 1)
- VDAC1 (voltage dependent anion channel 1)
- ZFP36L2 (ZFP36 like 2 zinc finger CCCH-type)
- ZMYM2 (zinc finger MYM-type containing 2)
